Organism: Homo sapiens
Source: Enrichr library LINCS L1000 Chem Pert
Set type: genes differentially expressed after treatment with a drug or compound
Resource: https://clue.io/

Up-regulated or higher (65):
TCF20 CEP72 H2AX PID1 CCNA1 P4HA2 RAB3GAP2 DTNB FBXL12 DST AKR1C2 PTBP2 APBB2 GHR PRNP CYP2R1 KIAA0753 TCP10L3 SMARCA4 NABP1 PBX1 CCND2 LHFPL6 PMEPA1 CLASP2
COL1A1 ALDH4A1 GULP1 TNFRSF25 LSM14A GLP1R FRS2 EID1 DPT ATF7IP BBIP1 TFCP2 DR1 NFKB2 CORO1A MEIS3P1 CIB2 ABCB6 DSG2 NEU2 GPD2 CCNA2 NOTCH1 KCNK10 P2RY2
KCND2 EN1 PPP2R5A BCL7C BHMT2 HACL2 VCAM1 MAP3K4 PPP2R5D MTMR7 HCG4B ERBB3 ELP4 ZNF586 DNAJC15

Down-regulated or lower (139):
- AASS (aminoadipate-semialdehyde synthase)
- ACSF2 (acyl-CoA synthetase family member 2)
- ACTN4 (actinin alpha 4)
- ADAP1 (ArfGAP with dual PH domains 1)
- ADD3 (adducin 3)
- ADH5 (alcohol dehydrogenase 5 (class III), chi polypeptide)
- AGL (amylo-alpha-1,6-glucosidase and 4-alpha-glucanotransferase)
- AIMP2 (aminoacyl tRNA synthetase complex interacting multifunctional protein 2)
- AK2 (adenylate kinase 2)
- AKIRIN2-AS1
- AKR1A1 (aldo-keto reductase family 1 member A1)
- AKT1 (AKT serine/threonine kinase 1)
- AKT3 (AKT serine/threonine kinase 3)
- ALDH7A1 (aldehyde dehydrogenase 7 family member A1)
- ALDOB (aldolase, fructose-bisphosphate B)
- ALG12 (ALG12 alpha-1,6-mannosyltransferase)
- ALX3 (ALX homeobox 3)
- AMIGO2 (adhesion molecule with Ig like domain 2)
- ANKRD12 (ankyrin repeat domain 12)
- AOX1 (aldehyde oxidase 1)
- AP1M2 (adaptor related protein complex 1 subunit mu 2)
- APBB2 (amyloid beta precursor protein binding family B member 2)
- API5 (apoptosis inhibitor 5)
- ARAP2 (ArfGAP with RhoGAP domain, ankyrin repeat and PH domain 2)
- ARHGAP12 (Rho GTPase activating protein 12)
- ARHGAP25 (Rho GTPase activating protein 25)
- ASCC3 (activating signal cointegrator 1 complex subunit 3)
- ASCL1 (achaete-scute family bHLH transcription factor 1)
- ASIC2 (acid sensing ion channel subunit 2)
- ATP6V0A4 (ATPase H+ transporting V0 subunit a4)
- ATP6V1C1 (ATPase H+ transporting V1 subunit C1)
- ATP6V1D (ATPase H+ transporting V1 subunit D)
- B3GALT1 (beta-1,3-galactosyltransferase 1)
- B3GAT1 (beta-1,3-glucuronyltransferase 1)
- BBIP1 (BBSome interacting protein 1)
- BCLAF1 (BCL2 associated transcription factor 1)
- BHLHE40 (basic helix-loop-helix family member e40)
- BICD2 (BICD cargo adaptor 2)
- BLCAP (BLCAP apoptosis inducing factor)
- BLK (BLK proto-oncogene, Src family tyrosine kinase)
- BRCA2 (BRCA2 DNA repair associated)
- BSPRY (B-box and SPRY domain containing)
- BTBD3 (BTB domain containing 3)
- C2CD2 (C2 calcium dependent domain containing 2)
- C6orf62 (chromosome 6 open reading frame 62)
- CALM1 (calmodulin 1)
- CCDC81 (coiled-coil domain containing 81)
- CCL19 (C-C motif chemokine ligand 19)
- CCL5 (C-C motif chemokine ligand 5)
- CD81 (CD81 molecule)
- CDHR1 (cadherin related family member 1)
- CDKN1C (cyclin dependent kinase inhibitor 1C)
- CENPC (centromere protein C)
- CFLAR (CASP8 and FADD like apoptosis regulator)
- CHD3 (chromodomain helicase DNA binding protein 3)
- CHL1 (cell adhesion molecule L1 like)
- CHRNA4 (cholinergic receptor nicotinic alpha 4 subunit)
- CLCNKB (chloride voltage-gated channel Kb)
- CLN3 (CLN3 lysosomal/endosomal transmembrane protein, battenin)
- CMKLR1 (chemerin chemokine-like receptor 1)
- COPB2 (coat protein complex I subunit beta 2)
- COX7A2 (cytochrome c oxidase subunit 7A2)
- CRB1 (crumbs cell polarity complex component 1)
- CROCCP3 (CROCC pseudogene 3)
- CSN1S1 (casein alpha s1)
- CTAG2 (cancer/testis antigen 2)
- CUL4B (cullin 4B)
- CUL5 (cullin 5)
- CUL9 (cullin 9)
- DAXX (death domain associated protein)
- DBP (D-box binding PAR bZIP transcription factor)
- DCAF6 (DDB1 and CUL4 associated factor 6)
- DENR (density regulated re-initiation and release factor)
- DSP (desmoplakin)
- EDA (ectodysplasin A)
- EHMT1 (euchromatic histone lysine methyltransferase 1)
- ELF4 (E74 like ETS transcription factor 4)
- ELK4 (ETS transcription factor ELK4)
- EML3 (EMAP like 3)
- EP300 (EP300 lysine acetyltransferase)
- EPHA3 (EPH receptor A3)
- EPRS1 (glutamyl-prolyl-tRNA synthetase 1)
- EYA2 (EYA transcriptional coactivator and phosphatase 2)
- FAM222B (family with sequence similarity 222 member B)
- FDFT1 (farnesyl-diphosphate farnesyltransferase 1)
- FGFR3 (fibroblast growth factor receptor 3)
- FOXF1 (forkhead box F1)
- FTSJ1 (FtsJ RNA 2'-O-methyltransferase 1)
- FUBP1 (far upstream element binding protein 1)
- GABRR2 (gamma-aminobutyric acid type A receptor subunit rho2)
- GALE (UDP-galactose-4-epimerase)
- GAPDH (glyceraldehyde-3-phosphate dehydrogenase)
- GNPDA1 (glucosamine-6-phosphate deaminase 1)
- GRID2 (glutamate ionotropic receptor delta type subunit 2)
- GYS1 (glycogen synthase 1)
- H2BC8 (H2B clustered histone 8)
- H3C11 (H3 clustered histone 11)
- HCN2 (hyperpolarization activated cyclic nucleotide gated potassium and sodium channel 2)
- HFE (homeostatic iron regulator)
- HNRNPH2 (heterogeneous nuclear ribonucleoprotein H2)
- IFNGR1 (interferon gamma receptor 1)
- KCND3 (potassium voltage-gated channel subfamily D member 3)
- LINC01565 (long independently transcribed non-coding RNA 1565)
- METTL4 (methyltransferase 4, N6-adenosine)
- MICALL1 (MICAL like 1)
- MTNAP1 (mitochondrial nucleoid associated protein 1)
- MVB12B (multivesicular body subunit 12B)
- NALF2 (NALCN channel auxiliary factor 2)
- NIPSNAP1 (nipsnap homolog 1)
- NOC2L (NOC2 like nucleolar associated transcriptional repressor)
- NOSIP (nitric oxide synthase interacting protein)
- NPC1 (NPC intracellular cholesterol transporter 1)
- NREP (neuronal regeneration related protein)
- PIGB (phosphatidylinositol glycan anchor biosynthesis class B)
- PLEKHH3 (pleckstrin homology, MyTH4 and FERM domain containing H3)
- PMAIP1 (phorbol-12-myristate-13-acetate-induced protein 1)
- PMM2 (phosphomannomutase 2)
- POP4 (POP4 ribonuclease P/MRP subunit)
- RAC2 (Rac family small GTPase 2)
- RITA1 (RBPJ interacting and tubulin associated 1)
- RPAP1 (RNA polymerase II associated protein 1)
- SH3BP5 (SH3 domain binding protein 5)
- SKIC2 (SKI2 subunit of superkiller complex)
- SLC25A46 (solute carrier family 25 member 46)
- SMNDC1 (survival motor neuron domain containing 1)
- STAT5B (signal transducer and activator of transcription 5B)
- TAFAZZIN (tafazzin, phospholipid-lysophospholipid transacylase)
- TOP2A (DNA topoisomerase II alpha)
- TSPAN3 (tetraspanin 3)
- UBR7 (ubiquitin protein ligase E3 component n-recognin 7)
- USP14 (ubiquitin specific peptidase 14)
- XBP1 (X-box binding protein 1)
- ZDHHC6 (zDHHC palmitoyltransferase 6)
- ZNF93 (zinc finger protein 93)
- ZNHIT1 (zinc finger HIT-type containing 1)
- ZNRF4 (zinc and ring finger 4)
- ZPBP (zona pellucida binding protein)
- ZRSR2 (zinc finger CCCH-type, RNA binding motif and serine/arginine rich 2)
- ZSCAN12 (zinc finger and SCAN domain containing 12)

Gene set: CPC012 A549 24H-s1030-10.0
